Gene list: SA-1455938
Species: Homo sapiens
Database: Enrichr library LINCS L1000 Chem Pert Consensus Sigs
Set type: genes differentially expressed after treatment with a drug or compound
Resource: https://maayanlab.cloud/sigcom-lincs/#/Download

Up-regulated or higher (244):
ABCD3, ACSL1, ACTN1, ADAM28, AGR2, AKR1C3, ALAS1, ALDH1A1, ALDH2, ALDH5A1, ANK2, ANXA1, ANXA6, APEX1, APH1A, ASB13, ASCL1, ASNS, ASRGL1, AUTS2, AZGP1, AZU1, BACH2, BBOX1, BCAT2,
BCR, BID, BMP7, BPI, CA12, CA2, CALB2, CALML5, CAMP, CBFA2T3, CCNB2, CCNT1, CD36, CDC20, CDC25B, CDS1, CEACAM8, CEBPG, CHAC1, CHI3L1, CKAP4, CLC, CLDN3, CLIP2, CNN3,
COL2A1, COL5A2, CPA3, CRABP2, CRYAB, CTSG, CUEDC1, CXCL5, CYTL1, DBF4, DDAH1, DEFA4, DEPTOR, DHCR7, DHDDS, DHX40, DKK3, DLST, EAF2, EFR3A, EIF5A, ELANE, ELN, EMX2, EPHA3,
EPHX2, ESR1, ESRP1, ESRP2, EXPH5, FABP5, FABP7, FMO2, FOXC1, FOXJ3, FRZB, FTO, G0S2, GABRP, GAL, GALNT14, GALNT6, GNPAT, GRIA2, GRK2, GSTA1, GTF2I, GTPBP8, HACD1, HACD3,
HBB, HBD, HDHD3, HEBP2, HGD, HIP1, HMGB2, HOXB2, HOXB6, HPGD, IGFBP2, IL27RA, INAVA, IRX5, ITGA6, JAK1, JAM3, KAZN, KLHDC10, KLHL27, KRT15, KRT19, LGALS1, LGALS2, LGALS8,
LRP2, LRRN3, LSS, LTF, LYZ, MAGED1, MAP7, MCM10, MCM3, MCOLN1, MED24, MEOX2, MFAP3L, MGLL, MMP10, MMP9, MNDA, MPO, MREG, MRPS2, MSL2, MSMB, MUC5AC, MUC5B, MYB,
MYOF, NCK1, NEBL, NFATC3, NFKB2, NHERF1, NME4, NMT2, NPR3, NQO1, NQO2, NR1H2, NRCAM, NSF, OAT, P3H2, PARP2, PAX5, PDE4B, PDE9A, PDZK1, PEG10, PELI1, PIK3R1, PLA2G15,
PLCB1, PLPP3, PMP22, POMZP3, POSTN, PPOX, PRG2, PROM1, PRPF4, PRTN3, PTN, PTP4A3, RASGRP1, RCAN1, RFC2, RGCC, RRS1, RSU1, RUFY3, S100A12, S100A6, S100A8, SCARB2, SCGB1D2, SCGB2A1,
SCGB2A2, SCRG1, SERTAD2, SIDT1, SLC4A4, SLC7A6, SMAD1, SNX7, SORBS2, SOX11, SPON1, SRC, ST3GAL6, STC2, TBC1D9, TBC1D9B, TCF4, TCN1, TENT5C, TERF2, TFF1, TIMP3, TNIK, TPD52L1, TPSAB1,
TPSB2, TSPAN1, TTC39A, TUBB2A, U2AF1, UBA5, UBE2G2, UCHL1, UGCG, UPF2, USP3, VTCN1, XBP1, YKT6, YME1L1, ZFP36L2, ZHX2, ZNF394, ZSCAN18

Down-regulated or lower (248):
ABCC5 ACP5 ACSL4 ACSL5 ADAMTS1 ADGRG2 ADIRF AGA AIM2 APOB APOL1 APOLD1 AQP3 ARG2 ASAH1 ASB9 ATF1 ATMIN ATP1A1 ATP6AP2 BACE2 BASP1 BCHE BST2 C1QB
C2 C3 C4BPA C5 C7 CBR3 CCL21 CCN1 CD302 CD55 CD86 CD93 CDA CFI CFTR CH25H CHN2 CLEC3B CLGN CLIC2 CLU CNIH4 CPS1 CRHBP CRP
CRTAC1 CSGALNACT1 CSNK1E CSRP1 CTSC CTSH CXADR CXCL13 CXCL14 CXCL9 CYCS CYP3A7 DEFA5 DEFA6 DEFB1 DEGS1 DEPP1 DHRS2 DIRAS3 DKK4 DMBT1 DPYD DSG2 EFEMP1 EGR2
EGR3 EIF1AY ENO3 EPHB2 ERLIN2 ETS2 F13A1 F3 F8 FABP1 FAS FCGR2A FGF9 FGG FOSB GABRE GBP1 GBP2 GC GCH1 GDE1 GDF15 GFPT2 GNG10 GPNMB
GPRC5A GPX2 GSTM3 GZMA HAL HAMP HCFC1R1 HDGFL3 HMGB3 HNRNPH2 HOPX HP ICAM1 ID1 IFI27 IFI30 IFITM1 IGBP1 IGFBP1 IGFBP5 ITPRID2 JMJD1C JPT1 KRT17 KRT18
KRT6A KRT7 LAPTM4B LIMCH1 LIMS1 LMO2 LRP4 LRRFIP1 LY96 LYPLA1 LYVE1 MAB21L2 MAFB MAGEA1 MAGEA12 MAGEA3 MAGEA6 MAN2B1 MAOA MCAM MECOM MEIS1 MMRN1 MS4A4A MS4A6A
MT1E MT1F MT1G MT1H MT1HL1 MT1M MT1X MT2A MYH11 MYLIP NDUFB1 NPTX1 NR4A1 NRIP1 NSG1 OGT OLFM4 OPN3 ORMDL2 OSBPL3 PCDH17 PCK1 PCSK2 PDE1A PDE2A
PIEZO2 PIN4 PLA2G2A PLAT PLN PLS3 PMEPA1 POLR2K PRPS2 PRSS21 PSMD10 RAB6A RASIP1 REEP5 RGS1 RGS16 RIN2 RNASE1 RNF167 RPA3 S100A2 SAMSN1 SCG5 SCML1 SEL1L3
SERPING1 SERPINI1 SFN SFTPA2 SFTPB SGK1 SIK1 SLC19A2 SLC20A1 SLC39A8 SLC75A1 SLC7A8 SLCO2A1 SLIRP SLPI SNAI2 SOCS2 SPTSSA SRGN SST STOM SYT17 TBC1D4 TBXA2R TCIM
TDO2 TFPI THBD TIMM22 TKTL1 TLR4 TM9SF2 TMOD1 TMSB15A TNNT1 TOMM34 TPST2 TSPAN8 TUBA4A UBE3C UBQLN2 UFM1 UQCR11 UQCRB VAMP2 XPO7 ZEB2 ZFAND6
